K562 CERDULATINIB 10NM 24H
Homo sapiens, Enrichr library Sciplex Drug Perturbation Signatures 2025

Set type: genes differentially expressed after treatment with a drug or compound
Resource: https://jaspar.elixir.no/

Up-regulated or higher (496):
ABCD3, ACACA, ACD, ACLY, ACSM3, ACTG1, ACTR10, ACTR3B, ACTR3C, ACVR1, ADAMTS3, ADD1, ADGRB3, ADH5, ADNP, AFF1, AFF4, AGPAT3, AHCY, AHCYL1, AHI1, AHNAK, AKAP10, AKR1C1, ALDH1A1,
ANK3, ANKLE2, ANKRD27, ANKS1A, ANO10, ANO6, AP3D1, APOE, ARPC5L, ASXL2, ATG7, ATL2, ATM, ATP11B, ATP2B1, ATRX, AVL9, BCAS3, BCAT1, BCLAF1, BICD1, BID, BMP2K, BMPR2, BOD1L1,
BRCA1, BRD2, BRD8, BRI3BP, BRIP1, BTBD7, CALR, CALU, CANX, CAPNS1, CARD11, CARS1, CASS4, CAVIN1, CCDC88A, CCDC91, CCT2, CD320, CD53, CDC42, CDC42BPA, CDCP1, CENPE, CENPF, CEP350,
CERT1, CFAP70, CFLAR, CHAF1A, CHCHD2, CHD1L, CHD4, CLASP1, CLINT1, CLIP2, CLOCK, CMC4, CMPK1, CNKSR3, CNOT2, CNOT4, CNOT6L, CNOT7, CNST, COG8, COP1, CORO1C, COX5B, COX6A1, CPEB3,
CPSF7, CRLF3, CSNK1A1, CSPP1, CTNNA1, CTSB, CUTA, CUTC, CYBC1, CYRIB, DCAF6, DCTN1, DCTN5, DCUN1D4, DDB1, DDX49, DDX51, DDX56, DENND1A, DHCR7, DHX16, DIAPH1, DIAPH3, DLGAP4, DNAAF9,
DNAH8, DNAJC1, DNM2, DNPEP, DOK7, DPY30, DSG2, DST, DUT, EDARADD, EIF2AK2, EIF4G1, EIF4G3, ELF2, EMC3, EMP3, ENOX2, EP300, EPC1, ERBIN, ERC1, ERCC1, ESCO1, EZR, FAM184A,
FAM20B, FANCA, FBXO22, FHIT, FNBP1, FUCA2, FYCO1, GABRE, GATA2, GCLC, GDI2, GGA1, GIT2, GLIS3, GNAQ, GNGT1, GPAA1, GPATCH2L, GPC5, GRB14, GRB2, GSE1, GSPT1, GTF2IRD1, HBG1,
HBG2, HCFC1, HERC1, HERC4, HIPK2, HLTF, HNRNPD, HNRNPLL, HOOK2, HSP90AA1, IARS1, ICMT, IGF2BP1, IGFBP4, ILF3, IP6K2, IPO11, ISYNA1, ITGA5, ITGB1, JARID2, KCNH2, KCNK5, KDELR1, KDM2A,
KDM6A, KIAA1958, KIF13A, KIF18A, KIF22, KIF2A, KMT2D, KPNB1, KSR1, LAPTM5, LARP1, LDHA, LIMD1, LIMS1, LMBR1, LMNA, LNPEP, LOC112694756, LONP2, LRBA, LSM7, LYPLA1, MACF1, MACO1, MAML2,
MAP4K3, MAPK8, MBNL1, MBNL2, MBOAT2, MEF2A, MEIS2, MFGE8, MFSD11, MFSD12, MICU1, MKI67, MLEC, MMAB, MRPL13, MRPS25, MTMR1, MYADM, MYBBP1A, MYO16, MYO1F, NARS1, NCOA5, NCOR1, NDC1,
NDUFA5, NFATC2IP, NFATC3, NFIA, NIPBL, NKTR, NLK, NOP16, NOP58, NPLOC4, NPM1, NUCKS1, NUP88, NUP98, OARD1, OPA3, ORAI2, P2RX1, P4HA1, P4HB, PAFAH1B1, PAFAH1B2, PALB2, PAN3, PARD3B,
PCCB, PCM1, PCYT1A, PDE4D, PDIA5, PDLIM1, PDS5A, PEAK1, PEX26, PHB2, PHC3, PHIP, PHKA2, PICALM, PIGM, PIK3C2A, PIK3CA, PIP5K1A, PLD3, PLEC, PLIN3, PMEPA1, POLA2, POLDIP3, POLH,
POU6F2, PPCDC, PPIP5K2, PPM1B, PPM1E, PPME1, PPP1R12B, PPP1R9B, PPP2CB, PPP4R2, PPP4R3B, PPP6R2, PRC1, PRKCB, PRKD2, PRKDC, PRKN, PRKRA, PROS1, PRR11, PRSS21, PSMB2, PSMB7, PSMD1, PTBP3,
PTEN, PTGES3, PTK2, PTPRJ, PTTG1IP, RAB23, RAB31, RAB8B, RABEPK, RABL6, RAD21, RAP1A, RAVER1, RBBP6, RBBP7, RBM25, RBMX, RCOR3, REEP5, RERE, RERG, RETREG3, RFWD3, RFX7, RICTOR,
RIPOR3, RNF138, RNF24, ROBO2, ROCK1, RPL10A, RPL14, RPL29, RPL3, RPL32, RPL35, RPL7, RPL8, RPLP1, RPN2, RPS27, RPS3, RPS6KA3, RPS8, RRBP1, RSF1, RSL24D1, RSRC2, RTN3, RUNX1,
RYBP, SACK1A, SAMD1, SARS2, SCAMP2, SCCPDH, SCN9A, SEC24A, SEL1L3, SELENOF, SELENOT, SEPTIN6, SERPINE1, SERPINH1, SF3B1, SF3B3, SGMS1, SHPRH, SIAH2, SIPA1L3, SLA2, SLC25A21, SLC30A5, SLC38A2, SLC39A11,
SLF1, SMAD2, SMARCC1, SMG1, SMIM44, SMIM7, SNX29, SOCS4, SON, SORBS1, SORCS1, SORT1, SPATS2, SPC25, SPNS1, SRMS, SRPK1, SRPK2, SRRM2, SSBP2, SSH2, SSR2, ST3GAL2, ST6GAL1, STAT3,
STAU1, STRBP, STXBP5, SUMF1, TBC1D5, TET3, TEX10, TFDP2, TFR2, TFRC, TGFB1, THADA, THRAP3, TIMP1, TLN1, TMBIM6, TMEM161B, TMEM41A, TMEM63A, TNIK, TOP2B, TPM3, TPM4, TPX2, TRAK1,
TRAM1, TRAP1, TRIM56, TRPS1, TSC1, TTC27, TTC28, TUSC3, TXNDC11, UBB, UBE3A, UBQLN1, UBR2, UBR5, UBXN4, UEVLD, USO1, USP32, USP34, USP49, VPS8, WDFY3, WDR12, WIPI2, WT1,
XPR1, XRCC6, XRN1, YBX1, YEATS2, YIPF5, YME1L1, ZDHHC5, ZFAND6, ZFAT, ZFR, ZFYVE28, ZMYM4, ZMYND8, ZNF106, ZNF281, ZNF326, ZNF397, ZNF623, ZNF652, ZNF804B

Down-regulated or lower (500):
GGNBP2 GART RNF157 CRKL AFG2A BAZ1A RELN PPP1CC CSTPP1 UBE3D TNRC6A HSPA5 ATP13A3 ARID2 SNRNP40 GNB1 MFN2 CNOT10 ASCC3 RPS2 TAF8 RAD51C SNX9 NEMP1 UVRAG
TAF2 CCAR1 WWC2 MARCHF3 GPBP1L1 AGO4 MAPKAP1 WARS2 FNDC3B SPAG9 YIPF4 POLR2B HDAC1 TFPI RPS6 COMT DNA2 NCAPG2 CDC14A RBL1 ZFYVE9 FNBP4 BMAL2 KYAT1 KMT2C
MARK2 EGLN3 STON2 FARS2 H4C8 ATF7IP PIK3C3 AFDN SNX3 COPA FAR1 NUP160 CHCHD3 FBXO42 TRIM5 TRIT1 NEU3 IMMP2L TTC17 CSNK2A2 RBM19 KRT8 MAP3K5 SLC2A13 COG5
QRICH1 MPP2 RPRD1A DENND4A OTUD7B LRRFIP2 SNRNP70 MLXIP JAK1 GALNT10 SLC71A2 GYPE DYRK1A AOPEP DDB2 ZBTB35 NSRP1 CREB3L2 PI4KA KPNA6 POLR3G ABCC5 PDE7A ZNF451 FBXL13
WRN MYO3B ATXN2 LSM14A VWDE CAPRIN1 PLEKHA5 SPG11 GTF2H3 EXOC2 TAOK3 HIP1 STYXL1 ANAPC10 PRRC2B FXN SUN1 OSBPL6 LRRC8B ATF7IP2 ATXN7L1 SEPTIN7 IARS2 RFX2 TANC2
ZC3HAV1 MADD VKORC1L1 ZRANB3 ANP32B CTCF PABPC1 MTX2 GPHRA MICAL2 LARP4B ALDH1A2 SERGEF STAT5A UBE4B CDC45 INTS7 ST8SIA6 THEM4 ZNF207 ACER3 ATP5F1C RPL19 SSX2IP CKB
STK11 RBM15 CAP1 TRPM7 FGF13 UBA6 SNX25 FUT8 VPS39 SH3D19 S100PBP DLG5 UBE2R2 ANKRD11 CRPPA SUPT3H DLGAP3 CEP152 GPATCH8 RIOK1 ZYG11A CAMKMT HADHA MSN PRAME
GOLPH3 NCOA7 CRADD RAB2A ZBTB20 STRIP2 IMMT ENOSF1 PPARGC1B FANCC ESF1 BRAF NFAT5 FBXW7 MAP4K4 TENM1 TNRC6B RHOA CREB5 RPLP0 TAF3 CCT6A RPL38 COMMD1 SENP7
METTL15 PSME4 CEMIP2 PTGER3 MARCHF7 USP42 RAB11FIP1 DHDDS GATAD2A PHTF2 IRAK1 XPO5 NUP214 DGCR2 GLYAT LPIN1 KRIT1 ZNF254 KIF2C IPO9 NSMCE2 MNAT1 TLK2 SEC14L1 RCOR1
NIBAN1 PTPN7 PPP3CA HBE1 PPIL2 RABGAP1L CABIN1 TTF1 BCL6 CCNI PDSS2 PCDH9 MYL12A L2HGDH KAT2B LLGL2 SLTM SLC10A7 ZCCHC7 SDCCAG8 BTF3L4 DGKD ABCC4 TENT2 DGKH
ABL1 DOCK2 ARHGAP6 DARS1 TSLIG1 CDKAL1 LTBP1 MKNK2 SMAP1 SNX1 STAG2 PRP4K ZNF215 MTCL2 POLE2 ATP11A ACAP2 H2AC6 SRSF4 TIAM2 UBA2 HROB SESN1 POLR3E PDZD2
PRKD3 NEK1 MVD SUSD1 PLCD1 RPS11 SUPT6H HNRNPUL1 PUS7 SPTLC2 CASP8AP2 ZDHHC14 FBXO28 UBN1 EVL MAP1B HSP90AB1 ARB2A PTPN2 ALG8 EIF3M CPED1 NAA25 GTPBP10 CFAP20DC
SFI1 NCAM2 MED13L BRCA2 SYK SIK3 ZC3H8 PRKCA RNGTT MAPK14 GLE1 GAPDH RPL28 APBA2 ZNF655 PCSK7 BNIP3L PRKAR1B BCCIP KATNIP GABRG3 MRTFA CTTN CEP85 TASOR2
ARID4B RPLP2 FAM13A HMGCS1 XKR3 SEC24D HERC2 RAPGEF1 UBE3C CENPP THOC5 CENPK ATP5F1D DSTYK PACS1 TMEM181 ITPRID2 RAI1 SCAF8 TRIM4 RLF DLG1 HM13 SLC13A3 SDHB
VPS45 USP25 TBC1D23 BFAR ACSL3 PCNT YIPF6 EYA3 KNTC1 ERP44 UBE2Z NEDD4L SCMH1 CCND3 SLC35D4 GULP1 AK1 UBE2D2 HDAC8 REV1 STIM1 GOLGA4 ARHGAP24 HSD17B11 CERS6
RARS2 GALNT2 XPO7 TMEM184B MAPK6 KLHDC10 SREBF2 CEP170 TSC2 SSBP1 PPIG TRIM25 RBM33 NF1 CNTNAP2 CBFA2T3 AGFG1 RNF217 RBL2 SLC25A13 STEAP1B ZNF496 SCAI PRPF3 BAIAP2L1
SLC9A1 IGFBP5 CMC2 ATP5MG ELOVL5 ELP6 SCARB1 TRA2A RCL1 ATG2B MND1 AKAP9 AGO1 UBE2E1 NMRAL1 MAP2K1 BCOR LDLR UBAC1 ADGRE2 RSBN1L SND1 DHX35 OSBP2 TRAPPC10
SMYD2 PPA1 MESD STK24 ZFPM2 CTBP2 ZNF710 RPL31 TGFBR3 CMSS1 EIF2S3 HSPA9 IPO7 KIF4A MOB3B GLUL ARL15 CHST11 HEXB ST3GAL3 MED13 RALGAPB GAB3 KHSRP GDNF
VEPH1 POLA1 CDC27 ZSCAN5A INSIG1 RPL30 EXOC4 NETO2 EFTUD2 SMYD3 PTK2B MAGT1 PKIB RPL37 MUSK PANK3 USP47 TBC1D22A KIAA0232 UBE2L3 KLHL22 MYB USP6NL TNPO3 PKP4
BLTP3A CNOT1 MDN1 FBXO34 REV3L CISD1 R3HDM1 ACSS2 LARS1 OGT HECTD1 NBAS WDR59 GCLM KLHDC4 PTH2R OSBPL9 SEPTIN11 BICD2 PIEZO1 SAMSN1 ZER1 GAB2 SLC1A5 SPIDR
